Organism: Homo sapiens
Source: Harmonizome dataset CM4AI KOLF21J CRISPRi Gene Perturbation Atlas
Set type: gene perturbation
Association: gene-gene perturbation associations by differential expression of gene A following perturbation of gene B
Measurement: gene expression by RNA-seq

Increased expression (225):
CLEC12A, MSANTD1, GNAT3, SLC17A8, GATA4, TM4SF20, UTS2, C2CD4B, ENTPD3, ENDOU, LRTM3, OR51I2, STOML1, OR4D9, LMX1A, NYX, LOXHD1, TPBGL, CFI, MAGEA2, PCDHB7, IL22RA1, CAPS, MILR1, LIPN,
FAM167A, LURAP1L, CSRP3, CARD18, OR8A1, FAM216B, CYP7A1, CILP2, GLYAT, CNTNAP4, TCHH, SOWAHB, CLEC5A, CPB1, UBA7, FSCN2, PNOC, C9orf152, TMEM121, BSX, POSTN, MMP20, PECAM1, SSTR3, ADH1B,
OLFM4, TAS2R19, LGI1, GJA9, TRIM75, C20orf202, LMNTD1, DOK2, XKR3, ZNF441, UGT2B7, ZNF705B, HTR3C, OR2T8, VGLL2, PNLIPRP2, CIBAR2, TEX13C, GUCY1A1, STING1, MT4, BEND2, ALX4, PCDHB11, F5,
OR7D2, LRIT3, CBLN3, HPR, NXPE2, TEX101, GGT5, FPR1, PRB1, TBX5, C1QL4, C1QTNF9, MOV10L1, LRRC73, LRRC72, PABPC1L2B, EXOC3L4, DNMBP, RASAL3, CREB3L3, CFHR2, CRTAM, OR52K1, FOXE3, CBX8,
SPINK9, SEBOX, SLC7A9, RESP18, BTNL3, ADGRA1, OTC, ZNF132, LRRC43, ITGBL1, TIGIT, PHOSPHO1, CALML6, ERP27, TEX19, SIRPG, SRD5A2, DRC7, GDPGP1, CASQ1, GPRC6A, RGS4, LHX5, OR5B2, PENK,
DLX5, TP63, CRHBP, NTN5, AMN, PTPN20, UTS2R, TBX1, NUTM2D, ASCL3, IL23R, TEX38, GHRH, LST1, SNTN, TPRX1, LCP2, HHIPL2, ANKRD30A, PITX3, CHRM4, ANXA8, GH2, TEX13B, ERAP2,
SLITRK1, MS4A12, IL17B, AMPD2, PRR5L, PPIL4, RCBTB1, ZNF26, CAMK1G, SMC6, NRIP2, PPM1H, HS2ST1, ITIH4, SLC6A1, GNA12, ST7, CDC34, TMEM35B, BCL2L11, RAD54B, FAM110D, RFESD, IBA57, SH2B1,
ATP1B3, AP3D1, CHURC1, ERGIC2, SLC31A2, SIX1, S1PR1, USP8, TSFM, NRIP1, BCL11B, NUDT18, SLC22A16, RUNDC3B, CMPK1, COLEC11, APOO, KCNIP1, PNPLA1, TMEM176B, GOPC, KLK3, NR5A2, IDUA, TMEM187,
NSMF, ROMO1, PTGR1, PLEKHG2, TMEM52, KPNA1, VRK3, CTDSPL, EIF2D, PIPOX, CEP112, SUPT6H, RNF103, MEAK7, GINS2, PRKAB2, ABT1, CPSF6, BASP1, YJU2B, SHOC2, LRRC8D, MED27, FIG4, SDF2L1

Decreased expression (116):
- EGFL6 (EGF like domain multiple 6)
- C7orf78 (chromosome 7 open reading frame 78)
- LRRC3 (leucine rich repeat containing 3)
- AGBL4 (AGBL carboxypeptidase 4)
- H4C11 (H4 clustered histone 11)
- TIGD6 (tigger transposable element derived 6)
- NBPF8 (NBPF member 8)
- APOB (apolipoprotein B)
- OVOL1 (ovo like transcriptional repressor 1)
- DCAF4L1 (DDB1 and CUL4 associated factor 4 like 1)
- SCN7A (sodium voltage-gated channel alpha subunit 7)
- NXPH3 (neurexophilin 3)
- COXFA4L2 (cytochrome c oxidase hypoxia associated subunit FA4L2)
- GNG8 (G protein subunit gamma 8)
- CD177 (CD177 molecule)
- SLC5A1 (solute carrier family 5 member 1)
- USP34 (ubiquitin specific peptidase 34)
- FAM167B (family with sequence similarity 167 member B)
- AKAP14 (A-kinase anchoring protein 14)
- PCDHGB3 (protocadherin gamma subfamily B, 3)
- MPPED2 (metallophosphoesterase domain containing 2)
- CHRFAM7A (CHRNA7 (exons 5-10) and FAM7A (exons A-E) fusion)
- RPS21-DT (RPS21 divergent transcript)
- ACP7 (acid phosphatase 7, tartrate resistant (putative))
- CTSS (cathepsin S)
- PRAM1 (PML-RARA regulated adaptor molecule 1)
- TMC3 (transmembrane channel like 3)
- SPEF1 (sperm flagellar and cilia associated 1)
- CFAP299 (cilia and flagella associated protein 299)
- ASTL (astacin like metalloendopeptidase)
- TIE1 (tyrosine kinase with immunoglobulin like and EGF like domains 1)
- DERPC (DERPC proline and glycine rich nuclear protein)
- NPR3 (natriuretic peptide receptor 3)
- KCNF1 (potassium voltage-gated channel modifier subfamily F member 1)
- PRSS21 (serine protease 21)
- LRRIQ3 (leucine rich repeats and IQ motif containing 3)
- SPINK1 (serine peptidase inhibitor Kazal type 1)
- SCN1B (sodium voltage-gated channel beta subunit 1)
- PAM16 (presequence translocase associated motor 16)
- SYCE1L (synaptonemal complex central element protein 1 like)
- ZNF343 (zinc finger protein 343)
- PHYKPL (5-phosphohydroxy-L-lysine phospho-lyase)
- LGR5 (leucine rich repeat containing G protein-coupled receptor 5)
- VSTM4 (V-set and transmembrane domain containing 4)
- INPP1 (inositol polyphosphate-1-phosphatase)
- NCAPH2 (non-SMC condensin II complex subunit H2)
- RAB19 (RAB19, member RAS oncogene family)
- TMEM61 (transmembrane protein 61)
- NFS1 (NFS1 cysteine desulfurase)
- TBC1D30 (TBC1 domain family member 30)
- NLRC5 (NLR family CARD domain containing 5)
- ZFPM2 (zinc finger protein, FOG family member 2)
- RUNX2 (RUNX family transcription factor 2)
- NLRX1 (NLR family member X1)
- MRPS34 (mitochondrial ribosomal protein S34)
- AMBP (alpha-1-microglobulin/bikunin precursor)
- SGK2 (serum/glucocorticoid regulated kinase 2)
- ZNF740 (zinc finger protein 740)
- BMP8A (bone morphogenetic protein 8a)
- LOX (lysyl oxidase)
- CLEC2L (C-type lectin domain family 2 member L)
- KHDRBS1 (KH RNA binding domain containing, signal transduction associated 1)
- FBXW9 (F-box and WD repeat domain containing 9)
- IGF1R (insulin like growth factor 1 receptor)
- DHX58 (DExH-box helicase 58)
- ANAPC4 (anaphase promoting complex subunit 4)
- RNF19A (ring finger protein 19A, RBR E3 ubiquitin protein ligase)
- MAPKAPK3 (MAPK activated protein kinase 3)
- NCR3LG1 (natural killer cell cytotoxicity receptor 3 ligand 1)
- GLIS2 (GLIS family zinc finger 2)
- LSM12 (LSM12 homolog)
- TSC22D2 (TSC22 domain family member 2)
- CADM3 (cell adhesion molecule 3)
- EIF3E (eukaryotic translation initiation factor 3 subunit E)
- STX10 (syntaxin 10)
- APRT (adenine phosphoribosyltransferase)
- UBE2D1 (ubiquitin conjugating enzyme E2 D1)
- EFNB3 (ephrin B3)
- IFITM1 (interferon induced transmembrane protein 1)
- CKS2 (CDC28 protein kinase regulatory subunit 2)
- ARNT2 (aryl hydrocarbon receptor nuclear translocator 2)
- GPR87 (G protein-coupled receptor 87)
- LINC02798 (long independently transcribed non-coding RNA 2798)
- MSANTD7 (Myb/SANT DNA binding domain containing 7)
- ENPP3 (ectonucleotide pyrophosphatase/phosphodiesterase 3)
- RUBCN (rubicon autophagy regulator)
- ZNF512B (zinc finger protein 512B)
- CSMD3 (CUB and Sushi multiple domains 3)
- ZNF770 (zinc finger protein 770)
- ROBO3 (roundabout guidance receptor 3)
- TMEM253 (transmembrane protein 253)
- IRF6 (interferon regulatory factor 6)
- SLC12A1 (solute carrier family 12 member 1)
- YARS2 (tyrosyl-tRNA synthetase 2)
- RPS19BP1 (ribosomal protein S19 binding protein 1)
- SLC25A36 (solute carrier family 25 member 36)
- D2HGDH (D-2-hydroxyglutarate dehydrogenase)
- ZNF311 (zinc finger protein 311)
- UBE3D (ubiquitin protein ligase E3D)
- LTN1 (listerin E3 ubiquitin protein ligase 1)
- NME4 (NME/NM23 nucleoside diphosphate kinase 4)
- RBM14 (RNA binding motif protein 14)
- ZMYM1 (zinc finger MYM-type containing 1)
- CALD1 (caldesmon 1)
- ARMC5 (armadillo repeat containing 5)
- RPS6KL1 (ribosomal protein S6 kinase like 1)
- METAP1 (methionyl aminopeptidase 1)
- ARFGAP3 (ARF GTPase activating protein 3)
- TCAF1 (TRPM8 channel associated factor 1)
- LRRC39 (leucine rich repeat containing 39)
- GRM2 (glutamate metabotropic receptor 2)
- UBE2I (ubiquitin conjugating enzyme E2 I)
- NME3 (NME/NM23 nucleoside diphosphate kinase 3)
- GOLT1B (golgi transport 1B)
- AK9 (adenylate kinase 9)
- BBOF1 (basal body orientation factor 1)

Set: EME2
essential meiotic structure-specific endonuclease subunit 2. EME2 forms a heterodimer with MUS81 (MIM 606591) that functions as an XPF (MIM 278760)-type flap/fork endonuclease in DNA repair (Ciccia et al., 2007 [PubMed 17289582]).[supplied by OMIM, Mar 2008] (NCBI Entrez Gene Database, 197342)
